Organism: Homo sapiens
Source: Harmonizome dataset DeepCoverMOA Drug Mechanisms of Action
Set type: drug perturbation
Association: gene-small molecule associations by differential expression of gene following small molecule perturbation
Measurement: protein expression by mass spectrometry

High expression (100):
IER2 UHMK1 GIGYF1 BAHCC1 PIP TTC27 SBSN TSPAN14 TMEM132A NAP1L1 CBR3 ZNF581 ZNF286B C12orf60 SOX4 GRAMD4 PDP2 OMA1 EZH1 CRY2 PWWP3A SLC25A19 CCDC32 UBXN2A HERC3
AZGP1 VPS37C RIN3 FOXD2 SNCA CRYBG2 ZNF428 FZD1 ETV6 CERCAM ABRACL NPM3 VWA5B2 DST EYS RPL31 ENKD1 ABLIM2 WWC3 MYL3 USP43 DENND3 MIEN1 EPOP PTGES
FGFR1OP2 RPUSD1 INPP5J PROS1 SERPING1 SDHC ANKRD46 GPRC5B BCORL1 GPBP1L1 PMFBP1 ZNF777 IFT43 FHIT DMD POLQ UBTD1 AGPAT2 RWDD2A MTX2 BOD1 PCNX1 FGD6 ZKSCAN8 OVCA2
TMEM102 DPYD RBP7 CIB1 SRD5A3 TMEM64 JPT1 RFLNB CLUH HLA-F SLC16A10 CNOT8 PDZD11 SLC6A6 ARSB COA7 ALG14 OTUD7A CHRD LRRC49 DNAH1 C15orf61 REV3L SIKE1 RMI2

Low expression (99):
VGF, GSKIP, TIMP2, TNFRSF6B, LIPH, NR1H2, PPP4R4, SH3YL1, PCLO, ISOC2, DCBLD1, MAP3K20, MTRF1L, SEMA3B, MT1F, ZBED2, SGCB, MADD, ZBTB4, CERS4, CHST3, DXO, CCDC15, MAST3, CLCN5,
ABHD18, UNC13D, FUNDC1, LGALSL, RAB11FIP4, PTTG1IP, EEPD1, GID8, PDIA4, RNF111, COX10, ATMIN, RUFY3, SLC44A2, TMEM106B, TTLL7, UQCRH, SYTL2, UBQLN1, C1QTNF3, WDR48, SLC25A14, OSBPL1A, FAM86B2, C5orf34,
DYNC2LI1, KRT222, MTUS2, CLASP1, TSPAN3, TMEM101, EIF4EBP2, CEP104, HIPK2, LRRC8B, PLEKHF1, ASB7, PARP16, RNF26, CMC4, UVSSA, DESI1, ZMAT3, SLC35F6, F2RL1, PPP2R3A, SAYSD1, SLC25A40, XPR1, RAB12,
LETMD1, PPP2R2B, MROH6, PIP4P1, LRRC46, APOB, UQCRQ, SLC30A7, SERPINB8, SIRPA, WDFY3, ZNF746, ZNF92, ISG20, POLR3F, MKRN1, NAIF1, LARGE2, CEBPZOS, GTF2A1, ALKBH5, MYH15, MYPOP, PLEKHG6

Gene set: Guanethidine
Link: https://pubchem.ncbi.nlm.nih.gov/compound/3518
